CPC006 HA1E 24H-chaetocin-0.08
Homo sapiens, Enrichr library LINCS L1000 Chem Pert

Set type: genes differentially expressed after treatment with a drug or compound
Resource: https://clue.io/

Up-regulated or higher (188):
ABCA1, ABCA4, ABI2, ACO2, ACTG1, ACTL7A, ADAP1, ADCYAP1, ADRA1A, AGO2, ALDH3A1, AP1S1, AQP1, ARHGAP28, ARTN, ATG9A, ATP13A3, ATP2B2, ATP5F1D, ATP5F1E, ATP6V1C1, ATP8B2, AURKA, BBIP1, BCL7C,
BMP7, BNC2, BNIP3, BTBD8, BTF3P11, C6orf62, CA4, CACNB2, CAPZA2, CCL25, CCND2, CCT8, CDC45, CDK10, CEP104, CEP76, CFH, CGGBP1, CLOCK, CPD, CPNE6, CPOX, CRKL, DCAF11, DCSTAMP,
DDB1, DDX31, DICER1, DLGAP2, DNAI2, DSTNP2, ECEL1, EDA, EFCAB14, EI24, EIF4G1, ENDOU, EPS15, FAM107A, FGFR3, FN1, FOXC2, FOXM1, GCC2, GNL2, GPATCH8, GSAP, HDAC6, HDGFL3, HGD,
HIGD1B, HIGD2A, HOXB8, HSP90B1, HSPG2, HSPH1, HTR5A, HUNK, HUS1, IFT81, IGHM, IGHMBP2, IL12A, IL16, IL17RC, IMPG1, INVS, IPO7, ITGA10, ITGB4, ITIH3, ITPK1, ITPR3, ITSN1, JAK3,
KAT8, KCND3, KCNS3, KDM4A, KDM4C, KERA, KHSRP, KIF18B, LAMB4, LAMP2, LAP3, LHX1, LILRB3, LIMK1, LRTM1, MACF1, MAP2K2, MAP2K4, MAPRE3, MDN1, MEIS3P1, MELK, MLNR, MPZL1, MTMR4,
MTMR7, NBR1, NCR3, NEMP1, NPHS1, NPM1, NPPB, NPTN, NPTX1, NR0B1, NR0B2, NR4A1, NR4A3, NREP, NTRK2, NUPR1, NUSAP1, OAT, OCEL1, OPRM1, P4HA2, PBX1, PIP, PIP4K2A, PKLR,
PLCE1, PMEPA1, PPP6R1, PRPF18, PRPF4, PSG3, PSORS1C2, PTK2B, PTMA, PTPRJ, RAB3GAP1, RANBP9, RBFOX1, RHOV, RNF34, RPAIN, SERPINA6, SIGLEC8, SLC26A1, SNX11, SNX3, SPICE1, SYNRG, SYTL2, TADA3,
TANK, TAPBPL, TBC1D1, TFAM, TMT1A, TNPO2, TSFM, UBE2C, WASHC3, WFDC8, WSB1, YTHDF2, ZNF407

Down-regulated or lower (193):
AAK1, ABCB6, ABCC8, ABCE1, ABHD5, ACAP1, ACO2, ACOX3, ADCY1, ADCY2, ADGRB3, ADGRF5, ADI1, ADO, ADSL, AICDA, AJAP1, AKAP13, AKT1, ALDH6A1, ALOX5, AP3D1, AP3S2, APBB2, APC2,
APOE, ARHGAP25, ARHGEF16, ASAP3, ATAT1, ATF5, ATF7IP, ATP6V0A2, ATP8A1, ATXN7L1, BACE2, BBIP1, BCAP29, BCAT1, BID, BIRC2, BLVRA, BRD4, C11orf71, C22orf31, CABP1, CACYBP, CALCA, CALCB, CALD1,
CALHM2, CALM1, CAND2, CAPRIN2, CASP2, CBLB, CCL18, CCND3, CCR10, CD1E, CD27, CD28, CD3E, CDC14A, CDC42EP4, CDH2, CDKN2D, CHD7, CHKA, CMAHP, CNTNAP1, COL10A1, COL8A1, COPB2, CPLANE1,
CPNE6, CREM, CROCC, CRY2, CSGALNACT2, CSNK2A1, CSPG4, CSTF1, CTAGE11P, CTBP2, CTNNA1, CTNND1, CTTN, CUL4A, CXCR3, CYB5B, CYP1A1, CYP2A6, CYP3A4, DBR1, DCK, DDAH1, DDO, DDR1, DGCR6L,
DHRS2, DICER1, DLGAP1, DNAJC6, DOK4, DPT, EGOT, EIF3M, ELK1, ELOC, EMC9, ETV6, EVA1B, EXOC7, EXT2, FAM120A, FAM163A, FAM222B, FBP2, FEV, FLOT1, FMO2, FN1, FOXO4, FTSJ1,
FUBP1, GAB2, GABBR2, GET1, GGA1, GHITM, GNAO1, GNAT1, GNG11, GORASP2, GRAMD1C, GRID2, GTF3C2, GUK1, GULP1, HADHB, HAUS7, HAX1, HFE, HHEX, HLA-E, HMBS, HMGCS1, ID4, ITGB2,
JADE2, LINC00574, LRFN4, LRP10, LRRC15, LYRM1, ME2, MLLT11, MUC1, NGRN, NKAPD1, NUP133, PGAP4, PKP3, PLEKHJ1, POP4, PPARD, PPARG, PPAT, PPP2R5D, PTGES, PTGS1, PUF60, PUM2, PVRIG,
RADX, RALB, RASA1, RBM48, RBMXL2, RPP38, SCAND1, SIRT5, SLC5A6, SOCS2, SPACA9, STK10, STX1A, SUGCT, TOP2A, TP53, TRAPPC13, TXNL4B
